LJP008 MCF7 24H-GSK-1059615-3.33
Homo sapiens, Enrichr library LINCS L1000 Chem Pert

Set type: genes differentially expressed after treatment with a drug or compound
Resource: https://clue.io/

Up-regulated or higher (78):
- ABCG1 (ATP binding cassette subfamily G member 1)
- ACBD3 (acyl-CoA binding domain containing 3)
- ALDH6A1 (aldehyde dehydrogenase 6 family member A1)
- ANK3 (ankyrin 3)
- ANO1 (anoctamin 1)
- ASMTL (acetylserotonin O-methyltransferase like)
- CD55 (CD55 molecule (Cromer blood group))
- CLEC2B (C-type lectin domain family 2 member B)
- COL18A1 (collagen type XVIII alpha 1 chain)
- DDIT4 (DNA damage inducible transcript 4)
- DUSP5 (dual specificity phosphatase 5)
- EGR1 (early growth response 1)
- ERBB3 (erb-b2 receptor tyrosine kinase 3)
- F2RL1 (F2R like trypsin receptor 1)
- FLNA (filamin A)
- FNBP1 (formin binding protein 1)
- FOXO4 (forkhead box O4)
- GATD3 (glutamine amidotransferase class 1 domain containing 3)
- GOLGA8A (golgin A8 family member A)
- GOLGA8B (golgin A8 family member B)
- GPR137B (G protein-coupled receptor 137B)
- GREB1 (growth regulating estrogen receptor binding 1)
- GSTM3 (glutathione S-transferase mu 3)
- H2AC25 (H2A clustered histone 25)
- H2AC6 (H2A clustered histone 6)
- HLA-DQA1 (major histocompatibility complex, class II, DQ alpha 1)
- HLTF (helicase like transcription factor)
- HSD17B11 (hydroxysteroid 17-beta dehydrogenase 11)
- HSPA2 (heat shock protein family A (Hsp70) member 2)
- IFI44L (interferon induced protein 44 like)
- IGF1R (insulin like growth factor 1 receptor)
- IGSF3 (immunoglobulin superfamily member 3)
- ITGB5 (integrin subunit beta 5)
- KIF5C (kinesin family member 5C)
- LEFTY1 (left-right determination factor 1)
- LOC220594
- LTBP3 (latent transforming growth factor beta binding protein 3)
- MAPT (microtubule associated protein tau)
- MBNL2 (muscleblind like splicing regulator 2)
- MTMR4 (myotubularin related protein 4)
- MTUS1 (microtubule associated scaffold protein 1)
- MX1 (MX dynamin like GTPase 1)
- MX2 (MX dynamin like GTPase 2)
- MXI1 (MAX interactor 1, dimerization protein)
- MYC (MYC proto-oncogene, bHLH transcription factor)
- NAV2 (neuron navigator 2)
- NDRG1 (N-myc downstream regulated 1)
- NEDD9 (neural precursor cell expressed, developmentally down-regulated 9)
- NEFL (neurofilament light chain)
- NEFM (neurofilament medium chain)
- NOP53 (NOP53 ribosome biogenesis factor)
- NT5E (5'-nucleotidase ecto)
- PFKFB3 (6-phosphofructo-2-kinase/fructose-2,6-biphosphatase 3)
- PFKL (phosphofructokinase, liver type)
- PLA1A (phospholipase A1 member A)
- PNMA2 (PNMA family member 2)
- PYGL (glycogen phosphorylase L)
- RAB4A (RAB4A, member RAS oncogene family)
- RASSF2 (Ras association domain family member 2)
- RPL36 (ribosomal protein L36)
- RPS11 (ribosomal protein S11)
- RRP12 (ribosomal RNA processing 12 homolog)
- RTN2 (reticulon 2)
- SCUBE2 (signal peptide, CUB domain and EGF like domain containing 2)
- SH3BGRL (SH3 domain binding glutamate rich protein like)
- SMYD3 (SET and MYND domain containing 3)
- SNHG32 (small nucleolar RNA host gene 32)
- SPARC (secreted protein acidic and cysteine rich)
- SPINK2 (serine peptidase inhibitor Kazal type 2)
- STAR (steroidogenic acute regulatory protein)
- STC2 (stanniocalcin 2)
- STON1 (stonin 1)
- TKTL1 (transketolase like 1)
- TP53 (tumor protein p53)
- TSPAN13 (tetraspanin 13)
- TTC3 (tetratricopeptide repeat domain 3)
- ZFP36L1 (ZFP36 like 1 zinc finger CCCH-type)
- ZFP36L2 (ZFP36 like 2 zinc finger CCCH-type)

Down-regulated or lower (77):
- FABP5 (fatty acid binding protein 5)
- TM6SF1 (transmembrane 6 superfamily member 1)
- SELENBP1 (selenium binding protein 1)
- CEACAM5 (CEA cell adhesion molecule 5)
- EMP2 (epithelial membrane protein 2)
- S100P (S100 calcium binding protein P)
- SERPINA1 (serpin family A member 1)
- S100A8 (S100 calcium binding protein A8)
- TPPP3 (tubulin polymerization promoting protein family member 3)
- KRT5 (keratin 5)
- TUBB2A (tubulin beta 2A class IIa)
- PTN (pleiotrophin)
- GALE (UDP-galactose-4-epimerase)
- LTF (lactotransferrin)
- CHI3L1 (chitinase 3 like 1)
- PSMC3 (proteasome 26S subunit, ATPase 3)
- SOX9 (SRY-box transcription factor 9)
- C3 (complement C3)
- FCER1A (Fc epsilon receptor Ia)
- CD36 (CD36 molecule (CD36 blood group))
- PUF60 (poly(U) binding splicing factor 60)
- DBI (diazepam binding inhibitor, acyl-CoA binding protein)
- AKR1C1 (aldo-keto reductase family 1 member C1)
- ITGB1BP1 (integrin subunit beta 1 binding protein 1)
- TIMP4 (TIMP metallopeptidase inhibitor 4)
- SLC2A6 (solute carrier family 2 member 6)
- SLC7A11 (solute carrier family 7 member 11)
- CCDC86 (coiled-coil domain containing 86)
- GJA1 (gap junction protein alpha 1)
- S100A7 (S100 calcium binding protein A7)
- HSP90AA1 (heat shock protein 90 alpha family class A member 1)
- DHCR7 (7-dehydrocholesterol reductase)
- CXCL14 (C-X-C motif chemokine ligand 14)
- GTF2A2 (general transcription factor IIA subunit 2)
- GPX2 (glutathione peroxidase 2)
- G0S2 (G0/G1 switch 2)
- HSD17B10 (hydroxysteroid 17-beta dehydrogenase 10)
- IGHM (immunoglobulin heavy constant mu)
- P2RX5 (purinergic receptor P2X 5)
- SDC1 (syndecan 1)
- RPIA (ribose 5-phosphate isomerase A)
- TMEM158 (transmembrane protein 158)
- CSTA (cystatin A)
- NQO1 (NAD(P)H quinone dehydrogenase 1)
- PTX3 (pentraxin 3)
- ITGAE (integrin subunit alpha E)
- RAB5IF (RAB5 interacting factor)
- GCLM (glutamate-cysteine ligase modifier subunit)
- IGL (immunoglobulin lambda locus)
- GPX3 (glutathione peroxidase 3)
- CSRP2 (cysteine and glycine rich protein 2)
- BTG3 (BTG anti-proliferation factor 3)
- PCK1 (phosphoenolpyruvate carboxykinase 1)
- AZGP1 (alpha-2-glycoprotein 1, zinc-binding)
- ERBB2 (erb-b2 receptor tyrosine kinase 2)
- UQCRFS1 (ubiquinol-cytochrome c reductase, Rieske iron-sulfur polypeptide 1)
- POP4 (POP4 ribonuclease P/MRP subunit)
- ME1 (malic enzyme 1)
- AKR1C3 (aldo-keto reductase family 1 member C3)
- FABP7 (fatty acid binding protein 7)
- ANGPT1 (angiopoietin 1)
- CD24 (CD24 molecule)
- ALDH3A1 (aldehyde dehydrogenase 3 family member A1)
- NTS (neurotensin)
- CA12 (carbonic anhydrase 12)
- ACAT2 (acetyl-CoA acetyltransferase 2)
- AKR1C2 (aldo-keto reductase family 1 member C2)
- GPX1 (glutathione peroxidase 1)
- NDUFC2 (NADH:ubiquinone oxidoreductase subunit C2)
- FMO2 (flavin containing dimethylaniline monoxygenase 2)
- GRWD1 (glutamate rich WD repeat containing 1)
- SULT1A1 (sulfotransferase family 1A member 1)
- ADA2 (adenosine deaminase 2)
- SERPINI1 (serpin family I member 1)
- CA2 (carbonic anhydrase 2)
- ALDOA (aldolase, fructose-bisphosphate A)
- S100A9 (S100 calcium binding protein A9)
